Set: CPC015 MCF7 24H-fulvestrant-10.0
Species: Homo sapiens
Database: Enrichr library LINCS L1000 Chem Pert
Set type: genes differentially expressed after treatment with a drug or compound
Resource: https://clue.io/

Up-regulated or higher (42):
LOXL1, APOBEC3B, CFH, CCKBR, TRIM13, KIRREL1, CALU, ERG28, MYLK, PNP, FERMT2, MSX1, FBXO24, DYNC1LI2, APOBEC3A, HTRA2, CYP2A7P1, RAD50, CRYZ, ADH5, AKR7A2, ADCYAP1, FRS2, ETV2, FBLN2,
ATRAID, PRY, EI24, KBTBD11, CHKB, ELP4, AMACR, CA3, DUSP22, HTRA1, ACKR4, TAF1A, PROS1, MTMR7, CLEC4A, ESRP1, CCND2

Down-regulated or lower (128):
- ABCC6 (ATP binding cassette subfamily C member 6)
- ACOT13 (acyl-CoA thioesterase 13)
- ACTB (actin beta)
- ADAM22 (ADAM metallopeptidase domain 22)
- ADAM5 (ADAM metallopeptidase domain 5 (pseudogene))
- ADGRE3 (adhesion G protein-coupled receptor E3)
- ADRB1 (adrenoceptor beta 1)
- ALOX12 (arachidonate 12-lipoxygenase, 12S type)
- ALOX12B (arachidonate 12-lipoxygenase, 12R type)
- AMD1 (adenosylmethionine decarboxylase 1)
- AMH (anti-Mullerian hormone)
- ANKLE2 (ankyrin repeat and LEM domain containing 2)
- ANKRA2 (ankyrin repeat family A member 2)
- ANXA3 (annexin A3)
- ANXA5 (annexin A5)
- APAF1 (apoptotic peptidase activating factor 1)
- APPBP2 (amyloid beta precursor protein binding protein 2)
- ARHGAP26 (Rho GTPase activating protein 26)
- ARHGEF40 (Rho guanine nucleotide exchange factor 40)
- ARL1 (ARF like GTPase 1)
- ARMC8 (armadillo repeat containing 8)
- ARSB (arylsulfatase B)
- ASB1 (ankyrin repeat and SOCS box containing 1)
- ASNS (asparagine synthetase (glutamine-hydrolyzing))
- ATRN (attractin)
- BACH1 (BTB domain and CNC homolog 1)
- BAZ2A (bromodomain adjacent to zinc finger domain 2A)
- CADM4 (cell adhesion molecule 4)
- CALU (calumenin)
- CARMIL1 (capping protein regulator and myosin 1 linker 1)
- CASP3 (caspase 3)
- CD47 (CD47 molecule)
- CD7 (CD7 molecule)
- CD86 (CD86 molecule)
- CDH18 (cadherin 18)
- CDK16 (cyclin dependent kinase 16)
- CDKL5 (cyclin dependent kinase like 5)
- CENPA (centromere protein A)
- CES3 (carboxylesterase 3)
- CHRNA4 (cholinergic receptor nicotinic alpha 4 subunit)
- CIC (capicua transcriptional repressor)
- CLDN9 (claudin 9)
- CNOT4 (CCR4-NOT transcription complex subunit 4)
- COL4A6 (collagen type IV alpha 6 chain)
- COL5A1 (collagen type V alpha 1 chain)
- COPS7B (COP9 signalosome subunit 7B)
- COPS8 (COP9 signalosome subunit 8)
- COX6A1 (cytochrome c oxidase subunit 6A1)
- CUL3 (cullin 3)
- CYP2D6 (cytochrome P450 family 2 subfamily D member 6 (gene/pseudogene))
- DAXX (death domain associated protein)
- DBN1 (drebrin 1)
- DCAKD (dephospho-CoA kinase domain containing)
- DDOST (dolichyl-diphosphooligosaccharide--protein glycosyltransferase non-catalytic subunit)
- DDX28 (DEAD-box helicase 28)
- DEGS1 (delta 4-desaturase, sphingolipid 1)
- DKC1 (dyskerin pseudouridine synthase 1)
- DLX4 (distal-less homeobox 4)
- DNAJC1 (DnaJ heat shock protein family (Hsp40) member C1)
- DUSP3 (dual specificity phosphatase 3)
- EED (embryonic ectoderm development)
- EIF4G1 (eukaryotic translation initiation factor 4 gamma 1)
- ELMO1 (engulfment and cell motility 1)
- ERI2 (ERI1 exoribonuclease family member 2)
- ESYT1 (extended synaptotagmin 1)
- ETAA1 (ETAA1 activator of ATR kinase)
- EXOC6B (exocyst complex component 6B)
- FERMT2 (FERM domain containing kindlin 2)
- FGF18 (fibroblast growth factor 18)
- FOLH1 (folate hydrolase 1)
- FRAT2 (FRAT regulator of Wnt signaling pathway 2)
- FUBP1 (far upstream element binding protein 1)
- FXYD3 (FXYD domain containing ion transport regulator 3)
- GABRG2 (gamma-aminobutyric acid type A receptor subunit gamma2)
- GAS7 (growth arrest specific 7)
- GDF2 (growth differentiation factor 2)
- GFI1B (growth factor independent 1B transcriptional repressor)
- GIP (gastric inhibitory polypeptide)
- GK (glycerol kinase)
- GMIP (GEM interacting protein)
- GNB3 (G protein subunit beta 3)
- GNPAT (glyceronephosphate O-acyltransferase)
- GPATCH3 (G-patch domain containing 3)
- GPX7 (glutathione peroxidase 7)
- GRAMD4 (GRAM domain containing 4)
- GTF2A1 (general transcription factor IIA subunit 1)
- GTPBP4 (GTP binding protein 4)
- GUCA2B (guanylate cyclase activator 2B)
- GUCY1A2 (guanylate cyclase 1 soluble subunit alpha 2)
- H2AC4 (H2A clustered histone 4)
- H2AC6 (H2A clustered histone 6)
- HAMP (hepcidin antimicrobial peptide)
- HGFAC (HGF activator)
- HLA-DMA (major histocompatibility complex, class II, DM alpha)
- HMGCS1 (3-hydroxy-3-methylglutaryl-CoA synthase 1)
- HROB (homologous recombination factor with OB-fold)
- IL1B (interleukin 1 beta)
- ITGB5 (integrin subunit beta 5)
- JMJD6 (jumonji domain containing 6, arginine demethylase and lysine hydroxylase)
- JPT2 (Jupiter microtubule associated homolog 2)
- LINC01565 (long independently transcribed non-coding RNA 1565)
- LSR (lipolysis stimulated lipoprotein receptor)
- MEST (mesoderm specific transcript)
- MNAT1 (MNAT1 component of CDK activating kinase)
- MYL9 (myosin light chain 9)
- NENF (neudesin neurotrophic factor)
- OGDH (oxoglutarate dehydrogenase)
- OXCT1 (3-oxoacid CoA-transferase 1)
- POP4 (POP4 ribonuclease P/MRP subunit)
- PSME2 (proteasome activator subunit 2)
- PTPN21 (protein tyrosine phosphatase non-receptor type 21)
- PTPRC (protein tyrosine phosphatase receptor type C)
- RALA (RAS like proto-oncogene A)
- RNMT (RNA guanine-7 methyltransferase)
- RPN1 (ribophorin I)
- SACK1E (scaffolding CK1 anchoring protein E)
- SCCPDH (saccharopine dehydrogenase (putative))
- SINHCAF (SIN3-HDAC complex associated factor)
- STAT5B (signal transducer and activator of transcription 5B)
- TCERG1 (transcription elongation regulator 1)
- TEDC2 (tubulin epsilon and delta complex 2)
- TENT5A (terminal nucleotidyltransferase 5A)
- TFDP1 (transcription factor Dp-1)
- TGFBR2 (transforming growth factor beta receptor 2)
- TIMM17B (translocase of inner mitochondrial membrane 17B)
- TRAM2 (translocation associated membrane protein 2)
- USP7 (ubiquitin specific peptidase 7)
- ZC2HC1C (zinc finger C2HC-type containing 1C)
